Organism: Homo sapiens
Source: Enrichr library LINCS L1000 Chem Pert Consensus Sigs
Set type: genes differentially expressed after treatment with a drug or compound
Resource: https://maayanlab.cloud/sigcom-lincs/#/Download

Up-regulated or higher (246):
ABCC3, ACSL5, ACTL6A, ADA, ADARB1, ADGRF5, ADGRG2, AEBP1, AGRN, AIM2, AKAP11, AMDHD2, AMIGO2, AMZ2, ARG2, ARL4A, ARNT2, ARPP19, ASPM, ATP6V1D, BCL2L1, BICD1, BLVRA, C3, C4BPA,
C7, CA2, CALD1, CALHM2, CALR, CAMK2N1, CAMSAP2, CARM1, CASP3, CAV2, CCL19, CCL8, CCNB1, CCT3, CCT5, CD40, CD55, CD81, CDC25B, CDH5, CDIPT, CFH, CHN1, CKAP2, CLIC3,
COL15A1, CP, CPT1A, CR2, CRYBG1, CSK, CST1, CXCL14, CYP3A5, DENND1B, DEPP1, DLD, DMXL2, DNAJC12, DNM1L, DNMT1, DOCK9, DPYD, DROSHA, DUSP10, EDN3, EEF1A2, EGR2, EIF2AK1, EMP1,
EPS8, FABP4, FAM3C, FASN, FBXL14, FCHO1, FGF9, FGG, FKBP4, GCNT3, GRB14, GRB7, GSE1, GTSE1, GUCY1A1, HACD2, HAPLN1, HEATR1, HLA-DMB, HLA-DOB, HOPX, HOXB6, HOXB7, HOXC6, HSPA4,
HSPA8, HSPH1, HYOU1, IKBKE, INHBB, INPP4B, IQSEC1, ITGB1BP1, ITIH5, ITPR2, JCHAIN, KIF14, KMO, KRT18, KRT7, KRT8, L1CAM, LGALS1, LPCAT1, LPCAT4, LPIN1, LY6E, MAGEA12, MAGEA3, MAGEA6,
MAPKAPK2, MCL1, MDFIC, MEOX1, MEST, MET, METRN, MEX3D, MGLL, MICALL2, MICU2, MME, MREG, MRPS2, MRTFB, MS4A1, MTMR4, MUC5B, MYBL1, MYO1D, NES, NFATC3, NIT1, NLGN4X, NNMT,
NOS3, NOTCH2, NOTCH2NLA, NPIPB3, NPTX2, NPY1R, NRIP1, OPN3, ORC1, OSBPL10, OSBPL3, P2RY14, PAEP, PALLD, PAN2, PAPSS2, PBK, PCMTD2, PCSK5, PDZD2, PEX11B, PLA2G4A, PLAT, PLCB1, PLEK2,
PLEKHA5, PLIN2, PLXND1, PMEPA1, POLE2, POLG2, POLRMT, POMP, PPFIBP2, PRELID3B, PRKAR1A, PTCH1, RACGAP1, RARRES2, RBM34, REPIN1, RFTN1, RGCC, RGS13, RGS16, RHOBTB3, RRM2, RUFY2, RUFY3, RUNX3,
SAP30, SASH1, SCD, SEC14L1, SERPINB9, SETD5, SHC1, SLAMF1, SLAMF7, SLC16A1, SLC7A5, SLCO4A1, SMARCC2, SMYD2, SNX10, SNX13, SOCS1, SPARCL1, SPINK2, SPON2, ST6GAL1, STAP1, STK17A, STON1, SVEP1,
TENT4A, TFRC, TGM2, THBS2, TMEM100, TMEM176B, TMEM204, TMX1, TNFRSF17, TNFRSF21, TOP2A, TPBG, TPD52, TRAF5, TRIB3, TRIM2, TSC22D1, TSEN2, VPS72, VWF, ZNF395

Down-regulated or lower (248):
DNMT3A, GAB2, BPI, NFKB1, SLPI, CEP57, EMX2, IKZF1, AZU1, MX1, TLK2, AHSG, ZNF91, SPINT2, FCN1, LTBP1, TLE4, PPP1R13B, BASP1, RNASE3, NFATC4, S100A12, CEACAM6, SPP1, PERP,
GPX1, MMP8, HACD1, PRTN3, TNFSF10, FPR1, TSPO, PELI2, LAPTM5, ALDH2, SSR4, NRIP3, FAM171A1, SVIL, TACSTD2, TMEM47, MEF2A, LAPTM4B, IDH2, BIN1, NAV3, RETN, IRX5, HTRA1, COBL,
MBP, CXCL3, IFI6, TDRD7, DDIT4, MSRB2, ODC1, IFI44, LCN2, SYNJ2, CAB39, RNASE2, AK4, RBP1, NDRG2, KCNJ16, CXCL8, TSPAN1, TCEAL2, LRRC17, CD4, CHCHD7, P2RY13, PLEKHB1, MAP1LC3B,
BEX1, CAPN3, PDE4D, HERC5, ID1, LRIG1, VSNL1, GNAI1, LYN, RGS1, COL9A2, CACNA1A, ELN, MLF1, AKR1C1, CEACAM8, LILRA2, LYZ, FXYD3, BAMBI, ERBB4, AK1, TCN1, SEC63, NEFH,
PTPRD, FAM107A, NPC2, DACH1, PCYOX1, CUL2, THBS4, IL7R, SERPINI1, S100P, SLC7A11, SH3TC1, FOXJ1, GLIPR1, PRUNE2, COQ2, MB, TF, KCNE4, GATA6, DHCR7, HBEGF, EPHX1, SH3BGR, ISG15,
GLDC, CTSG, AGT, CEP70, PLSCR1, LST1, CDH1, OAS2, FGFR3, ACKR3, STEAP1, PRG2, CLC, BST1, HBD, ALDH8A1, GNA15, CXCL2, SLC27A2, IFIT3, GPX2, EFNB2, ELF3, NR1H2, TENT5A,
PLBD1, MGAM, SLC22A4, NEBL, P4HA1, MS4A3, FST, PTP4A1, PTX3, PHYH, SLC2A3, PECR, FCGRT, CYP4B1, RTN3, CEBPG, OVGP1, NINJ2, FAM162A, SAT1, NMRK1, QDPR, PER2, F2RL1, SERPINB2,
TECR, ESR1, TUFT1, CST7, GSTZ1, VTCN1, CD74, BMP2, CHD7, CFP, RPS4Y1, S100A8, CTBS, PFKL, ARG1, MAMLD1, ANKRD11, AKIRIN1, ANXA3, HBB, IFI44L, FN1, STAT3, CYBA, TSPAN8,
FLG, ELANE, EPX, NGRN, RLF, AKAP7, PER3, JAG1, LTF, CLDN3, ZNF423, CD37, LGR5, CCL20, ZBTB10, PADI2, CX3CR1, IFIT1, AFP, SLC25A14, UPK3A, MNDA, SERPINB8, DEFA4, TGIF1,
CKB, KRT5, IL1RN, CPM, IL6ST, SLCO4C1, HAL, KLF2, YME1L1, SNAP25, DEFB1, FOS, SLC16A2, JUP, GRK2, STC2, AKR1C2, CLDN1, FOLR1, TNFAIP3, FGFR4, NCF4, ID4

Gene set: Ketanserin
